# LJP007 HCC515 24H-CGP-60474-3.33

Organism: Homo sapiens
Source: Enrichr library LINCS L1000 Chem Pert
Set type: genes differentially expressed after treatment with a drug or compound
Resource: https://clue.io/

Up-regulated or higher (133):
- AAMDC (adipogenesis associated Mth938 domain containing)
- ADD3 (adducin 3)
- ADGRF5 (adhesion G protein-coupled receptor F5)
- ADH1B (alcohol dehydrogenase 1B (class I), beta polypeptide)
- ADIPOQ (adiponectin, C1Q and collagen domain containing)
- ALOX5 (arachidonate 5-lipoxygenase)
- AMFR (autocrine motility factor receptor)
- AOC3 (amine oxidase copper containing 3)
- AQP1 (aquaporin 1 (Colton blood group))
- AQP3 (aquaporin 3 (Gill blood group))
- ASAH1 (N-acylsphingosine amidohydrolase 1)
- ASRGL1 (asparaginase and isoaspartyl peptidase 1)
- ATP2C1 (ATPase secretory pathway Ca2+ transporting 1)
- ATP6V0B (ATPase H+ transporting V0 subunit b)
- ATXN1 (ataxin 1)
- C1QTNF3 (C1q and TNF related 3)
- CADM1 (cell adhesion molecule 1)
- CAV1 (caveolin 1)
- CD200 (CD200 molecule)
- CDH6 (cadherin 6)
- CFD (complement factor D)
- CFI (complement factor I)
- CHIC2 (cysteine rich hydrophobic domain 2)
- CHRDL1 (chordin like 1)
- CKB (creatine kinase B)
- CKLF (chemokine like factor)
- CLDN10 (claudin 10)
- CLU (clusterin)
- COXFA4 (cytochrome c oxidase associated subunit FA4)
- CP (ceruloplasmin)
- CPD (carboxypeptidase D)
- CRIP1 (cysteine rich protein 1)
- CRISP3 (cysteine rich secretory protein 3)
- CTSD (cathepsin D)
- CXCL10 (C-X-C motif chemokine ligand 10)
- CXCL9 (C-X-C motif chemokine ligand 9)
- DUSP1 (dual specificity phosphatase 1)
- ECI1 (enoyl-CoA delta isomerase 1)
- EEF1A2 (eukaryotic translation elongation factor 1 alpha 2)
- EGR1 (early growth response 1)
- ELOB (elongin B)
- ENO2 (enolase 2)
- ENPEP (glutamyl aminopeptidase)
- EPHX1 (epoxide hydrolase 1)
- FAM117A (family with sequence similarity 117 member A)
- FGF13 (fibroblast growth factor 13)
- FOLR1 (folate receptor alpha)
- FOS (Fos proto-oncogene, AP-1 transcription factor subunit)
- FRY (FRY microtubule binding protein)
- FXYD2 (FXYD domain containing ion transport regulator 2)
- G0S2 (G0/G1 switch 2)
- GDE1 (glycerophosphodiester phosphodiesterase 1)
- GPX3 (glutathione peroxidase 3)
- GRIA2 (glutamate ionotropic receptor AMPA type subunit 2)
- GUCY1B1 (guanylate cyclase 1 soluble subunit beta 1)
- GUSBP3 (GUSB pseudogene 3)
- HACD1 (3-hydroxyacyl-CoA dehydratase 1)
- HIP1 (huntingtin interacting protein 1)
- HLA-DQA1 (major histocompatibility complex, class II, DQ alpha 1)
- HSPB8 (heat shock protein family B (small) member 8)
- ID4 (inhibitor of DNA binding 4)
- IDS (iduronate 2-sulfatase)
- IFI44 (interferon induced protein 44)
- IFI6 (interferon alpha inducible protein 6)
- IFITM1 (interferon induced transmembrane protein 1)
- IL1R1 (interleukin 1 receptor type 1)
- IL6R (interleukin 6 receptor)
- ITGBL1 (integrin subunit beta like 1)
- JCAD (junctional cadherin 5 associated)
- KCNK3 (potassium two pore domain channel subfamily K member 3)
- LAMP2 (lysosome associated membrane protein 2)
- LAMP3 (lysosome associated membrane protein 3)
- LAPTM4B (lysosomal protein transmembrane 4 beta)
- LGALS2 (galectin 2)
- LOC100505650
- LOX (lysyl oxidase)
- LPAR2 (lysophosphatidic acid receptor 2)
- ME1 (malic enzyme 1)
- MEIS1 (Meis homeobox 1)
- MET (MET proto-oncogene, receptor tyrosine kinase)
- MMP9 (matrix metallopeptidase 9)
- MPHOSPH8 (M-phase phosphoprotein 8)
- MSRB2 (methionine sulfoxide reductase B2)
- MSX1 (msh homeobox 1)
- MYCN (MYCN proto-oncogene, bHLH transcription factor)
- NEBL (nebulette)
- NMNAT2 (nicotinamide nucleotide adenylyltransferase 2)
- NPTX2 (neuronal pentraxin 2)
- NQO2 (N-ribosyldihydronicotinamide:quinone dehydrogenase 2)
- ORM1 (orosomucoid 1)
- PCP4 (Purkinje cell protein 4)
- PEG3 (paternally expressed 3)
- PLAAT4 (phospholipase A and acyltransferase 4)
- PLEKHB1 (pleckstrin homology domain containing B1)
- PLVAP (plasmalemma vesicle associated protein)
- PNMA2 (PNMA family member 2)
- POLR2L (RNA polymerase II, I and III subunit L)
- PRAF2 (PRA1 domain family member 2)
- PRKCB (protein kinase C beta)
- PXMP2 (peroxisomal membrane protein 2)
- RSAD2 (radical S-adenosyl methionine domain containing 2)
- SCARB2 (scavenger receptor class B member 2)
- SDC2 (syndecan 2)
- SEL1L3 (SEL1L family member 3)
- SERINC5 (serine incorporator 5)
- SERPINA1 (serpin family A member 1)
- SERPING1 (serpin family G member 1)
- SHANK2 (SH3 and multiple ankyrin repeat domains 2)
- SIK3 (SIK family kinase 3)
- SLC34A2 (solute carrier family 34 member 2)
- SLPI (secretory leukocyte peptidase inhibitor)
- SOX17 (SRY-box transcription factor 17)
- SPINT2 (serine peptidase inhibitor, Kunitz type 2)
- SPON1 (spondin 1)
- SRPRA (SRP receptor subunit alpha)
- STC1 (stanniocalcin 1)
- TCF4 (transcription factor 4)
- TCTN1 (tectonic family member 1)
- THY1 (Thy-1 cell surface antigen)
- TIMP3 (TIMP metallopeptidase inhibitor 3)
- TM7SF2 (transmembrane 7 superfamily member 2)
- TMEM47 (transmembrane protein 47)
- TNFSF10 (TNF superfamily member 10)
- TRBC1 (T cell receptor beta constant 1)
- TSPAN7 (tetraspanin 7)
- TUSC3 (tumor suppressor candidate 3)
- TYROBP (transmembrane immune signaling adaptor TYROBP)
- UBE2E3 (ubiquitin conjugating enzyme E2 E3)
- WARS1 (tryptophanyl-tRNA synthetase 1)
- WDR7 (WD repeat domain 7)
- WSB1 (WD repeat and SOCS box containing 1)
- ZMYM2 (zinc finger MYM-type containing 2)
- ZNF467 (zinc finger protein 467)

Down-regulated or lower (83):
- ACBD3 (acyl-CoA binding domain containing 3)
- ADO (2-aminoethanethiol dioxygenase)
- APOBEC3B (apolipoprotein B mRNA editing enzyme catalytic subunit 3B)
- ATMIN (ATM interactor)
- ATP1B1 (ATPase Na+/K+ transporting subunit beta 1)
- BPHL (biphenyl hydrolase like)
- BTG1 (BTG anti-proliferation factor 1)
- CA1 (carbonic anhydrase 1)
- CA2 (carbonic anhydrase 2)
- CALM3 (calmodulin 3)
- CCNB2 (cyclin B2)
- CD164 (CD164 molecule)
- CD24 (CD24 molecule)
- CDC20 (cell division cycle 20)
- CEACAM5 (CEA cell adhesion molecule 5)
- CEACAM7 (CEA cell adhesion molecule 7)
- CLTC (clathrin heavy chain)
- COPB1 (coat protein complex I subunit beta 1)
- CX3CR1 (C-X3-C motif chemokine receptor 1)
- DST (dystonin)
- EEF1D (eukaryotic translation elongation factor 1 delta)
- EIF5B (eukaryotic translation initiation factor 5B)
- FCGBP (Fc gamma binding protein)
- FERMT1 (FERM domain containing kindlin 1)
- FOSL1 (FOS like 1, AP-1 transcription factor subunit)
- G3BP1 (G3BP stress granule assembly factor 1)
- GABRP (gamma-aminobutyric acid type A receptor subunit pi)
- HEATR1 (HEAT repeat containing 1)
- HLA-DPA1 (major histocompatibility complex, class II, DP alpha 1)
- HSPA1A (heat shock protein family A (Hsp70) member 1A)
- HSPA8 (heat shock protein family A (Hsp70) member 8)
- IDI1 (isopentenyl-diphosphate delta isomerase 1)
- IER5 (immediate early response 5)
- IGHM (immunoglobulin heavy constant mu)
- IGKC (immunoglobulin kappa constant)
- IGL (immunoglobulin lambda locus)
- IGLL1 (immunoglobulin lambda like polypeptide 1)
- INSIG1 (insulin induced gene 1)
- JCHAIN (joining chain of multimeric IgA and IgM)
- JMJD6 (jumonji domain containing 6, arginine demethylase and lysine hydroxylase)
- KCTD12 (potassium channel tetramerization domain containing 12)
- KRT15 (keratin 15)
- LDLR (low density lipoprotein receptor)
- LGALS4 (galectin 4)
- MAFF (MAF bZIP transcription factor F)
- MARCKS (myristoylated alanine rich protein kinase C substrate)
- MGP (matrix Gla protein)
- MKNK2 (MAPK interacting serine/threonine kinase 2)
- NES (nestin)
- NMI (N-myc and STAT interactor)
- NOP56 (NOP56 ribonucleoprotein)
- OPN3 (opsin 3)
- PACSIN3 (protein kinase C and casein kinase substrate in neurons 3)
- PCLAF (PCNA clamp associated factor)
- PCNA (proliferating cell nuclear antigen)
- PKM (pyruvate kinase M1/2)
- PSMG1 (proteasome assembly chaperone 1)
- PTPRK (protein tyrosine phosphatase receptor type K)
- PTX3 (pentraxin 3)
- RAB22A (RAB22A, member RAS oncogene family)
- RAE1 (ribonucleic acid export 1)
- RASSF2 (Ras association domain family member 2)
- RGS2 (regulator of G protein signaling 2)
- SLC16A3 (solute carrier family 16 member 3)
- SLC38A2 (solute carrier family 38 member 2)
- SLC43A3 (solute carrier family 43 member 3)
- SNRPB2 (small nuclear ribonucleoprotein polypeptide B2)
- SOX4 (SRY-box transcription factor 4)
- SPINK1 (serine peptidase inhibitor Kazal type 1)
- SPRY2 (sprouty RTK signaling antagonist 2)
- SQSTM1 (sequestosome 1)
- SYNCRIP (synaptotagmin binding cytoplasmic RNA interacting protein)
- TCP1 (t-complex 1)
- TFF1 (trefoil factor 1)
- TM9SF3 (transmembrane 9 superfamily member 3)
- TNPO1 (transportin 1)
- TOP2A (DNA topoisomerase II alpha)
- TSPAN8 (tetraspanin 8)
- TXLNA (taxilin alpha)
- TXNDC9 (thioredoxin domain containing 9)
- VGLL4 (vestigial like family member 4)
- XBP1 (X-box binding protein 1)
- ZBTB18 (zinc finger and BTB domain containing 18)
